Set: 2-Amino-4-Nitrophenol-625 mg/kg in CMC-Rat-Heart-1d
Species: Rattus norvegicus
Database: Enrichr library DrugMatrix
Set type: genes differentially expressed in rat or human cells and tissues after a compound
Resource: https://ntp.niehs.nih.gov/drugmatrix/

Up-regulated or higher (279):
Abcf2, Acacb, Acadvl, Acat1, Adgre5, Adora3, Afg3l2, Akap4, Akap8l, Akt2, Aldh6a1, Alpk3, Ankmy2, Apoo, Aqp7, Araf, Arl8b, Armc10, Atp1b1, Atp5f1a, Atp5f1c, Atp5f1d, Atp5mc1, Atp5mc3, Atp5mf,
Atp6v0b, Atp6v1c1, Bach1, Bag3, Banf1, Bckdk, Bfar, Brd2, Bsg, Bzw2, C1qc, Capn15, Card19, Cavin3, Ccdc47, Ccng1, Ccnt2, Cd36, Cd74, Chst10, Cic, Ckm, Clcn1, Clic2, Clic5,
Clu, Coa5, Coq10a, Cox10, Cox6a2, Cox7b, Cox8b, Cpeb4, Cpt1a, Cryab, Cs, Cstb, Cyb5b, Cycs, Cyp1b1, Dapk1, Dazap1, Dcxr, Ddx24, Decr1, Dsp, Dusp2, Dusp7, Eef1b2, Eif3a,
Etfb, Fabp4, Fam111a, Fam162a, Fhl1, Fitm2, Folr1, Fth1, Gabarap, Gatad2b, Gbe1, Gda, Gfpt2, Glod5, Glul, Golga4, Gpihbp1, Habp4, Hadhb, Hand1, Hcfc1r1, Hdac7, Hectd1, Hfe, Hhatl,
Hipk1, Hipk2, Hmga2, Hmgb1, Hrc, Hspb6, Hspb7, Htra3, Icam1, Idh3a, Idh3g, Immt, Ivns1abp, Kank1, Kansl3, Kcna2, Kcnk3, Kcnt1, Klf4, Klf9, Kmt2b, Kmt5c, Lamb2, Lamtor2, Larp4b,
Ldb3, Lgals3, LOC120102456, LOC690109, Lrp1, Lsm14a, Lyz2, Maf1, Mag, Map1a, Map2k5, Mavs, Me1, Med1, Mfge8, Mgat3, Mgp, Micos10, Mllt6, Mpp1, Mrpl3, Mrpl30, Mrps23, Mrps28, Mrps35,
Msrb1, Myadm, Myl3, Mylk3, Nap1l4, Ncln, Ndufa10l1, Ndufa3, Ndufa5, Ndufb5, Ndufb7, Ndufs2, Ndufs6, Ndufv2, Nexn, Nfib, Ngdn, Nisch, Nlgn2, Nnt, Nploc4, Nptxr, Nr0b2, Nrbp2, Nudt4,
Nupr1, Oxa1l, Oxr1, Pabir1, Pacsin2, Pacsin3, Park7, Pcsk7, Pdcd6, Pde4dip, Pdk1, Pdlim3, Pdlim5, Pecr, Penk, Perp, Pfdn1, Phldb1, Pkdcc, Plec, Pln, Plpp7, Plxnb1, Pnpla2, Popdc2,
Ppfibp1, Ppm1a, Ppp1ca, Ppp1cb, Ppp1r12c, Ppp1r18, Prodh1, Prph, Psma4, Psmb4, Psmb7, Psmd3, Psmd4, Psme4, Ptp4a3, Ptpn11, Pts, Pxmp2, Qki, Rab11b, Rai14, Rbbp6, Rbm3, Rere, Retreg1,
Rnase4, Rnf10, Rpl23, Rps17, Rtl8a, Sars1, Sdhb, Selenbp1, Serf2, Slc16a1, Slc3a2, Slc6a8, Sln, Slpi, Snx33, Son, Sorbs1, Sorbs2, Spink8, Spop, Srgn, Srrm2, Srsf5, Stat3, Stmp1,
Suclg1, Tacr1, Tcp11l2, Tgoln2, Timp2, Tmem256, Tmem38a, Tnfsf12, Tns1, Tomm20, Tpm1, Trim63, Trim72, Ttn, Txlnb, Txn1, Uqcrh, Usp7, Vps51, Vwf, Wbp2, Xirp1, Ybx1, Ypel3, Zdhhc4,
Zfp36l2, Zfp598, Zfp638, Zfx

Down-regulated or lower (321):
Abca8a, Abhd8, Abi1, Acaa2, Acot13, Acsl1, Acta1, Acta2, Actn2, Adprhl1, Agrn, Akr1b1, Akr1c14, Alad, Alas1, Alas2, Amfr, Anapc5, Ankrd13c, Anxa1, Ap1s2, Ap2m1, Apln, Arid2, Arl2bp,
Asic3, Atp5mc2, Atp5pb, Atp5po, Atp6v1f, Babam2, Bckdhb, Bola1, Bpnt1, Bri3, Brox, Btbd1, C19h1orf198, C1h11orf58, C1h19orf12, C1qbp, C20h6orf136, Calm2, Camk1, Canx, Casq2, Cav1, Cavin1, Cavin2, Ccdc141,
Ccdc80, Ccn2, Cdc42, Cept1, Chmp5, Churc1, Cidea, Cisd1, Ckap5, Clns1a, Col4a1, Coq3, Coq7, Cox5a, Csrp3, Cxcl9, Dcn, Dennd2b, Depp1, Derl1, Dhrs11, Dhrs7c, Dmac1, Dnajc15, Doc2g,
Dram2, Dusp3, Dusp8, Dync1i2, Dynll1, Efr3a, Egln1, Egln3, Ehd2, Eif2s1, Eln, Fads3, Fam120a, Fbxw5, Fech, Fhl2, Fkbp1a, Flna, Fmc1, Fyttd1, G0s2, Gadd45a, Gask1b, Ghdc, Gmpr,
Gnb1, Gpc1, Gpx3, Grn, Gsta2, Gstp1, Guk1, Hacd1, Higd2a, Hk1, Hnrnpm, Hprt1, Hspa5, Hspa8, Hspb3, Hspe1, Ibsp, Icam2, Ifngr1, Igfbp3, Igfbp5, Il2rg, Irf7, Itga7, Itm2c,
Itpa, Katnbl1, Kdelr2, Kgd4, Klc1, Lamtor1, Ldha, Ldhal1, Lgals3bp, Lmcd1, Lmod2, LOC100910973, Lrpprc, Lsm5, Ltap1, Ltbp4, Lum, Lypla2, Manf, Mdh1, Mdh2, Mfn2, Mlip, Mlycd, Mmp14,
Mpc1, Mrfap1, Mrpl11, Mrpl17, Mrpl28, Mrpl42, Mrps16, Mrps33, Mrps5, Mrps7, Mtus1, Mybpc3, Ndufb10, Ndufb11, Nedd8, Nek7, Nid2, Nme2, Nomo1, Npm1, Nrep, Ola1, Osbpl9, P4hb, Papola,
Papolb, Pcbp1, Pcolce, Pdia3, Pdlim1, Pfdn5, Pgam1, Pgap6, Pgk1, Pgp, Phb2, Pitpnb, Pklr, Pkp2, Plcg1, Plpp3, Pmpca, Poglut3, Pola2, Pole4, Polr2f, Polr2g, Postn, Ppa1, Ppif,
Ppp1cc, Ppp2ca, Ppp2r1b, Prdx1, Prdx2, Psma5, Psma6, Psmc1, Psme1, Psme2, Psmg1, Ptcd3, Purb, Rab11a, Rack1, Raly, Rangrf, Rbm10, Rcan2, Retsat, RGD1561181, RGD1564906, Rheb, Rnpep, Rpl10,
Rpl10a, Rpl12, Rpl32, Rpl39, Rpl6, Rps10, Rps15, Rps19, Rps3a, Rps6, Rps8, Rpsa, Rrad, Rxrg, S100a16, Scn7a, Scp2, Sdcbp, Sdhd, Sec11a, Selenof, Selenow, Serbp1, Serpinh1, Serpini2,
Sgcb, Sh3bgr, Shmt2, Slc25a3, Slc25a4, Slc38a2, Smad5, Smim7, Smpd1, Snapin, Snrnp27, Snrpel1, Snw1, Snx3, Snx5, Sod1, Sox18, Sparc, Sparcl1, St3gal5, Stk10, Stmn1, Stt3b, Sub1, Sulf2,
Tbca, Tceal9, Tcp1, Tfrc, Tgm2, Timm21, Timm23, Tle5, Tln2, Tmed7, Tmed9, Tmem14c, Tmem50a, Tmem65, Tmpo, Tnni3k, Tpm2, Tpm4, Tppp3, Tpt1, Trappc2l, Tsc22d1, Tsc22d4, Tspan12, Tspan3,
Ttc19, Tuba1b, Tubb4b, Tubb5, Txndc12, Txnip, Ube2f, Unc119, Uqcrc2, Urod, Use1, Usp14, Vamp4, Vdac3, Vegfb, Vim, Wsb2, Xpo7, Ywhah, Zeb1, Zfand6
